Gene list: BRD-K97255584
Species: Homo sapiens
Database: Harmonizome dataset LINCS L1000 CMAP Chemical Perturbation Consensus Signatures
Set type: small molecule perturbation
Association: gene-small molecule associations by differential expression of gene following small molecule perturbation
Measurement: gene expression by L1000 assay

Increased expression (59):
- NVL (nuclear VCP like)
- H1-6 (H1.6 linker histone, cluster member)
- GCK (glucokinase)
- PLCB2 (phospholipase C beta 2)
- SLC22A1 (solute carrier family 22 member 1)
- LHX3 (LIM homeobox 3)
- KIF14 (kinesin family member 14)
- CLDN14 (claudin 14)
- RENBP (renin binding protein)
- GH1 (growth hormone 1)
- OGDHL (oxoglutarate dehydrogenase L)
- PTCH2 (patched 2)
- EFR3B (EFR3 homolog B)
- DCLRE1C (DNA cross-link repair 1C)
- MIR600HG (MIR600 host gene)
- NECAB2 (N-terminal EF-hand calcium binding protein 2)
- CDK5RAP3 (CDK5 regulatory subunit associated protein 3)
- KLKB1 (kallikrein B1)
- CISH (cytokine inducible SH2 containing protein)
- C11orf21 (chromosome 11 open reading frame 21)
- GHRHR (growth hormone releasing hormone receptor)
- FAM30A (family with sequence similarity 30 member A)
- SIRT7 (sirtuin 7)
- DYNC2H1 (dynein cytoplasmic 2 heavy chain 1)
- TSPAN32 (tetraspanin 32)
- GLDC (glycine decarboxylase)
- TEX13B (testis expressed 13B)
- PIMREG (PICALM interacting mitotic regulator)
- PBK (PDZ binding kinase)
- UTF1 (undifferentiated embryonic cell transcription factor 1)
- KRT9 (keratin 9)
- NSUN6 (NOP2/Sun RNA methyltransferase 6)
- CDSN (corneodesmosin)
- MTHFR (methylenetetrahydrofolate reductase)
- SLC7A9 (solute carrier family 7 member 9)
- EIF3D (eukaryotic translation initiation factor 3 subunit D)
- NUP210 (nucleoporin 210)
- CLN3 (CLN3 lysosomal/endosomal transmembrane protein, battenin)
- CCR7 (C-C motif chemokine receptor 7)
- TRAF3IP3 (TRAF3 interacting protein 3)
- CXCR3 (C-X-C motif chemokine receptor 3)
- IGSF6 (immunoglobulin superfamily member 6)
- AIRE (autoimmune regulator)
- CLDN15 (claudin 15)
- NHERF4 (NHERF family PDZ scaffold protein 4)
- NPFFR1 (neuropeptide FF receptor 1)
- SGSH (N-sulfoglucosamine sulfohydrolase)
- ECI2 (enoyl-CoA delta isomerase 2)
- NPHS1 (NPHS1 adhesion molecule, nephrin)
- SKIC2 (SKI2 subunit of superkiller complex)
- PSG9 (pregnancy specific beta-1-glycoprotein 9)
- IGFLR1 (IGF like family receptor 1)
- TARBP1 (tRNA guanosine 2 -O-methyltransferase TARBP1)
- CENPF (centromere protein F)
- ENO1 (enolase 1)
- LRCH4 (leucine rich repeats and calponin homology domain containing 4)
- SLC66A3 (solute carrier family 66 member 3)
- NRG1 (neuregulin 1)
- FOXH1 (forkhead box H1)

Decreased expression (55):
GNAS, SPATA31F2P, AGTR2, TIMP1, SCD, ERG28, ADH7, RHOBTB1, TNFRSF21, MSH4, PCDHGB6, NSDHL, GRIA2, ISL1, TPT1, GASK1B, STYK1, LOC283683, BEX1, VTI1B, LMO2, EFR3A, MCF2L2, SC5D, CPQ,
MSMO1, FAM168A, LDB3, SRPRA, PKD2L2, TTC9, DHCR7, GPR22, PHOX2A, SLCO1A2, PRMT2, CDH3, SCN1A, TUBA1C, KCNF1, AAK1, CEP112, SLC30A4, KRTAP4-7, FXYD3, GTPBP10, PSMB3, POU4F2, PIP4K2B, KRT13,
PCGF2, INSIG1, PLSCR1, MEOX2, DBH
